Set: Dichlorisone
Species: Homo sapiens
Database: Enrichr library Proteomics Drug Atlas 2023
Set type: proteins whose abundance changes after treatment with a compound
Resource: https://www.nature.com/articles/s41587-022-01539-0

Up-regulated or higher (144):
- CCDC15 (coiled-coil domain containing 15)
- MSMO1 (methylsterol monooxygenase 1)
- FKBP5 (FKBP prolyl isomerase 5)
- KLF2 (KLF transcription factor 2)
- MT2A (metallothionein 2A)
- GTF2IRD1 (GTF2I repeat domain containing 1)
- PTGES (prostaglandin E synthase)
- SLC2A13 (solute carrier family 2 member 13)
- SNRK (SNF related kinase)
- NABP2 (nucleic acid binding protein 2)
- ZBTB14 (zinc finger and BTB domain containing 14)
- PITPNC1 (phosphatidylinositol transfer protein cytoplasmic 1)
- E2F2 (E2F transcription factor 2)
- PKD2 (polycystin 2, transient receptor potential cation channel)
- COMMD8 (COMM domain containing 8)
- PCNX3 (pecanex 3)
- RNF115 (ring finger protein 115)
- PARPBP (PARP1 binding protein)
- PER1 (period circadian regulator 1)
- SC5D (sterol-C5-desaturase)
- PDE5A (phosphodiesterase 5A)
- HES1 (hes family bHLH transcription factor 1)
- CIC (capicua transcriptional repressor)
- YBEY (ybeY metalloendoribonuclease)
- ALDOA (aldolase, fructose-bisphosphate A)
- CDX2 (caudal type homeobox 2)
- ABCC9 (ATP binding cassette subfamily C member 9)
- TTYH3 (tweety family member 3)
- ZBTB45 (zinc finger and BTB domain containing 45)
- FN1 (fibronectin 1)
- TLE1 (TLE family member 1, transcriptional corepressor)
- PLXNB1 (plexin B1)
- DNAJB2 (DnaJ heat shock protein family (Hsp40) member B2)
- DIPK1B (divergent protein kinase domain 1B)
- PFDN5 (prefoldin subunit 5)
- PCSK9 (proprotein convertase subtilisin/kexin type 9)
- DBI (diazepam binding inhibitor, acyl-CoA binding protein)
- ZBTB38 (zinc finger and BTB domain containing 38)
- ALKBH7 (alkB homolog 7, RNA demethylase)
- CALU (calumenin)
- TSSC4 (tumor suppressing subtransferable candidate 4)
- ABHD15 (abhydrolase domain containing 15)
- EMC10 (ER membrane protein complex subunit 10)
- ADSS1 (adenylosuccinate synthase 1)
- RPL26 (ribosomal protein L26)
- ITFG2 (integrin alpha FG-GAP repeat containing 2)
- KLHDC8B (kelch domain containing 8B)
- TMSB10 (thymosin beta 10)
- XRCC5 (X-ray repair cross complementing 5)
- ZBTB6 (zinc finger and BTB domain containing 6)
- MXRA7 (matrix remodeling associated 7)
- PWWP3B (PWWP domain containing 3B)
- COMMD6 (COMM domain containing 6)
- PXMP4 (peroxisomal membrane protein 4)
- GAS2L3 (growth arrest specific 2 like 3)
- MIDN (midnolin)
- ISCA2 (iron-sulfur cluster assembly 2)
- GRID1 (glutamate ionotropic receptor delta type subunit 1)
- AKAP12 (A-kinase anchoring protein 12)
- BCAS2 (BCAS2 pre-mRNA processing factor)
- KLHL18 (kelch like family member 18)
- JPT1 (Jupiter microtubule associated homolog 1)
- MAPK14 (mitogen-activated protein kinase 14)
- BLOC1S4 (biogenesis of lysosomal organelles complex 1 subunit 4)
- UBE2E1 (ubiquitin conjugating enzyme E2 E1)
- FAM135B (family with sequence similarity 135 member B)
- ZNF484 (zinc finger protein 484)
- TNKS2 (tankyrase 2)
- CYP51A1 (cytochrome P450 family 51 subfamily A member 1)
- BANF1 (barrier to autointegration nuclear assembly factor 1)
- TPCN1 (two pore segment channel 1)
- ERH (ERH mRNA splicing and mitosis factor)
- SUMO2 (small ubiquitin like modifier 2)
- LYST (lysosomal trafficking regulator)
- KLHL2 (kelch like family member 2)
- FAT2 (FAT atypical cadherin 2)
- TRIM16 (tripartite motif containing 16)
- PFDN1 (prefoldin subunit 1)
- MBNL2 (muscleblind like splicing regulator 2)
- CNTLN (centlein)
- ZFHX4 (zinc finger homeobox 4)
- RAB24 (RAB24, member RAS oncogene family)
- ZNF639 (zinc finger protein 639)
- ZNF707 (zinc finger protein 707)
- PLA2G4B (phospholipase A2 group IVB)
- ZBED2 (zinc finger BED-type containing 2)
- GRAMD1A (GRAM domain containing 1A)
- SF3B5 (splicing factor 3b subunit 5)
- TRAF5 (TNF receptor associated factor 5)
- MCFD2 (multiple coagulation factor deficiency 2, ER cargo receptor complex subunit)
- TYW2 (tRNA wybutosine-synthesizing protein 2)
- ZC3H14 (zinc finger CCCH-type containing 14)
- CCDC127 (coiled-coil domain containing 127)
- HMGCR (3-hydroxy-3-methylglutaryl-CoA reductase)
- FGA (fibrinogen alpha chain)
- SLC1A3 (solute carrier family 1 member 3)
- TNNC2 (troponin C2, fast skeletal type)
- SNX19 (sorting nexin 19)
- HMGCS1 (3-hydroxy-3-methylglutaryl-CoA synthase 1)
- PIGH (phosphatidylinositol glycan anchor biosynthesis class H)
- SH3D19 (SH3 domain containing 19)
- PRSS12 (serine protease 12)
- COX5A (cytochrome c oxidase subunit 5A)
- PHF1 (PHD finger protein 1)
- S100A3 (S100 calcium binding protein A3)
- GCFC2 (GC-rich sequence DNA-binding factor 2)
- MT1E (metallothionein 1E)
- SLC25A21 (solute carrier family 25 member 21)
- HYPK (huntingtin interacting protein K)
- SLC49A4 (solute carrier family 49 member 4)
- DCTPP1 (dCTP pyrophosphatase 1)
- TSPAN31 (tetraspanin 31)
- TOMM5 (translocase of outer mitochondrial membrane 5)
- SH2B3 (SH2B adaptor protein 3)
- MVK (mevalonate kinase)
- CSNK1G3 (casein kinase 1 gamma 3)
- TMEM40 (transmembrane protein 40)
- DNAH9 (dynein axonemal heavy chain 9)
- M1AP (meiosis 1 associated protein)
- ZNF525 (zinc finger protein 525)
- RPS26 (ribosomal protein S26)
- CCDC138 (coiled-coil domain containing 138)
- MEX3C (mex-3 RNA binding family member C)
- MICB (MHC class I polypeptide-related sequence B)
- HSD11B2 (hydroxysteroid 11-beta dehydrogenase 2)
- PWWP2B (PWWP domain containing 2B)
- RBM23 (RNA binding motif protein 23)
- ZNF618 (zinc finger protein 618)
- TRIM37 (tripartite motif containing 37)
- RARA (retinoic acid receptor alpha)
- ERCC1 (ERCC excision repair 1, endonuclease non-catalytic subunit)
- SQLE (squalene epoxidase)
- SERF2 (small EDRK-rich factor 2)
- ALMS1 (ALMS1 centrosome and basal body associated protein)
- MRPL49 (mitochondrial ribosomal protein L49)
- PLEKHG6 (pleckstrin homology and RhoGEF domain containing G6)
- F2R (coagulation factor II thrombin receptor)
- ZNF496 (zinc finger protein 496)
- GATA2 (GATA binding protein 2)
- AGAP2 (ArfGAP with GTPase domain, ankyrin repeat and PH domain 2)
- LMTK2 (lemur tail kinase 2)
- INPP5J (inositol polyphosphate-5-phosphatase J)
- ZGRF1 (zinc finger GRF-type containing 1)
- ZCRB1 (zinc finger CCHC-type and RNA binding motif containing 1)

Down-regulated or lower (144):
ADAM21, ADCY10, ARHGEF3, ARL5B, BCL9, BDNF, BHLHE40, BPTF, CAPN6, CCDC112, CCDC158, CCND3, CCNE1, CCNQ, CDC42EP3, CEMIP, CEP152, CETN1, CILP2, CLIC6, COL6A2, COX16, CYP1A1, DCAF17, DDX46,
DENND2D, DES, DNAL4, DST, ELF4, ENO1, ENTPD7, EPHA5, ERCC6, FANCL, FBXL2, FBXO44, FBXO46, FHOD3, FKTN, FSIP2, GAS6, HELQ, HIKESHI, HSPA1L, ICAM1, IFFO2, ITGB1BP1, ITPKB, KALRN,
KDELR2, KIAA0586, LMOD1, LYRM1, MAP2K5, MBOAT2, MCF2L, MCOLN3, METTL22, MIB2, MIS12, MKNK2, MKRN1, MOCS1, MTUS2, NCOA1, NCOA6, NPDC1, NR1D2, NR3C1, NRF1, NRXN3, NUDT12, NUDT14, OSBPL7,
PARP16, PCOLCE2, PGS1, PHLPP2, PIP, PIP5K1A, PIWIL2, PLEK, PLEKHF2, PLEKHG1, PLEKHH2, PLSCR3, PMS1, POLR3K, PPT2, PRDM4, PRG4, PXDN, RAB40C, RBM3, RGL2, RILPL2, RNF220, RUNX1, SCLT1,
SELENOI, SFI1, SH3TC2, SHB, SIPA1L2, SKIL, SLC25A23, SMAD3, SMIM12, SORBS1, SPIRE1, SPOPL, SULF2, SYN2, SYNE1, TAF8, TBC1D25, TCF7L2, TIMP2, TMC4, TMEM205, TMEM9, TRAK2, TRMT11, TTC14,
TTLL4, UBOX5, ULK1, UNC13D, UNC80, USP19, VAV1, VPS72, VWA5A, WASHC2C, ZDHHC12, ZFP30, ZNF317, ZNF444, ZNF503, ZNF587, ZNF611, ZNF91, ZSWIM6
